# LJP006 HA1E 24H-WZ-4-145-10

Organism: Homo sapiens
Source: Enrichr library LINCS L1000 Chem Pert
Set type: genes differentially expressed after treatment with a drug or compound
Resource: https://clue.io/

Up-regulated or higher (165):
A2M, ABHD4, ABLIM1, ACKR4, ADGRF5, ALDH3A2, ANGPTL2, APOC1, APOL1, ASS1, ATP2A3, BCL6, BEX4, BST2, C1QA, C1QB, C1R, C1S, C3AR1, CAMK2N1, CASP1, CASP10, CCN3, CD163, CD300A,
CD55, CEBPD, CFB, CHAC1, CHST1, COL10A1, COL5A2, CPE, CTSK, CXCL10, CXCR4, DDIT3, DDX60, DEPP1, DNASE2, DPP4, ECH1, EGFL6, EXPH5, FCER1G, FCGBP, FCGR1BP, FDFT1, FOXF2, FPR1,
FRY, FXYD3, GAGE3, GDPD5, GLUL, GPNMB, GRB7, GSDMB, H2BC5, HERC5, HERC6, HLA-DQA1, HMGCS1, HMOX1, HSPA1A, HSPA6, IFI27, IFI35, IFI44, IFI44L, IFI6, IFIH1, IFIT1, IFIT2, IFIT3,
IFIT5, IFITM1, IFITM2, IFITM3, INSR, IRF7, IRF9, IRS2, ISG15, ISG20, JUP, KCNJ2, KLHL24, LAMP2, LAMP3, LAP3, LGALS9, LIMCH1, MX1, MX2, MXRA5, N4BP2L1, NUP210, NUPR1, OAS1,
OAS2, OAS3, OASL, OLFML1, ORAI3, OSBPL10, P4HTM, PAPSS2, PARP12, PEG3, PHYH, PLAAT3, PLAAT4, PLSCR1, PLXNC1, PPFIBP2, PPL, PRKAR2B, PSAP, PSMB9, RAP1GAP2, RARRES2, RCAN2, RGS16, RIGI,
RNASE6, RRAGD, RSAD2, RTN2, RTP4, S100A8, SAT1, SCGB2A1, SERPINF1, SERPING1, SFN, SLC7A7, SLCO3A1, SP110, SPON2, SQOR, SQSTM1, SSPN, ST6GALNAC2, STAT1, SULF1, SWAP70, TCTN1, TFAP2A, THBS2,
TIMP1, TMEM140, TMT1A, TNFSF10, TPP1, TRANK1, TRIM22, TRIM36, TYMP, TYROBP, UBE2L6, USP18, VAT1, WARS1, XAF1

Down-regulated or lower (107):
ABAT, ABCE1, ALCAM, ARF1, ASCC3, AURKA, BNIP3, BOP1, BZW1, CA12, CALU, CAV1, CCL2, CCNA2, CCT2, CDH2, CENPA, CENPF, CFLAR, CSE1L, CSGALNACT1, CXCL12, CXCL5, CYCS, CYTL1,
DLC1, DLGAP5, ECI2, EIF4E, EIF5A, ENO1, EPHB2, FABP5, FKBP11, FKBP14, FLNA, FN1, FOLR1, FOSL1, GALNT10, GLIPR1, GSPT1, HBEGF, HIGD1A, HK1, HNRNPDL, IER3, IGFBP3, ITGA6, KDELR2,
LBR, LRRC17, LRRC59, LRRN3, MAL, MBNL1, MET, MICAL2, MOK, MYCBP, MYO10, NAA15, NETO2, NME1, NPY, OLFM4, PDGFC, PDLIM5, PFKP, PHLDA1, PLAT, PLK1, PLOD2, PRKCA, PRPS1,
RASA1, RCAN1, RGS4, RRM2, RRS1, SACS, SERPINE1, SERPINE2, SLC26A2, SPCS3, SRM, STK17A, SYNCRIP, TCN1, TFF1, TGFBI, TGFBR2, TGM2, TIMM17A, TNC, TNS1, TOP2A, TPM1, TUBB3, TUBB6,
TXNDC9, UAP1, UBE2S, UCHL1, UGCG, USP7, WDR1
